Organism: Homo sapiens
Source: Harmonizome dataset LINCS L1000 CMAP CRISPR Knockout Consensus Signatures
Set type: gene perturbation
Association: gene-gene associations by differential expression of gene A following perturbation of gene B
Measurement: gene expression by L1000 assay

Increased expression (250):
IFI27, ISG15, MX1, PROM1, IFI44L, IFI6, IFIT1, CDKN1A, TRIM22, XIC, PEG3, IRF9, HERC6, IFIT3, AKAP12, MVP, MT1E, MT1X, PLAAT3, SERPINB2, BST2, G0S2, FEZ1, IGFBP5, GSDME,
RSAD2, STC2, GOLGA8H, BTG2, MT2A, IER5, MT1F, MT1HL1, SOX4, MT1H, HSPA1A, ACKR3, OAS2, ABHD4, GABARAPL1, ARHGEF3, CXCL8, DNAJB2, CHIC2, AREG, KYNU, ATF3, PTGER4, ABAT, IRF7,
FN1, SAT1, DKK1, SQSTM1, RRAGD, PARP12, CADM1, MT1G, SFRP4, UBE2L6, OPTN, DUSP5, CFB, NUPR1, SCPEP1, THBS1, XAF1, MAP1LC3B, AHNAK, TIMM22, WARS1, TNFRSF10B, GSTM3, ZMAT3, ASS1,
CXCL2, CREB3L2, NFKBIA, SAMD9, SMAD3, MPDZ, PLAAT4, CD55, EFHD1, NRCAM, ADM, HERPUD1, CTSL, ABLIM1, JMJD1C, TPP1, RIGI, MTMR11, C3, ADO, NCF2, CNTN1, APOD, ALDH1A1, FILIP1L,
MAOB, MXI1, RBMS1, TSC22D2, MKRN1, SLC7A7, SOX9, IFI44, NIBAN1, KLF4, KLHL24, DRAM1, INPP4B, DDIT4, JUND, AMIGO2, FTH1, OAS1, CEBPB, IL32, IFIH1, ANXA1, WASL, AMOTL2, BEX4,
RRAGC, WDR7, GNAS, SERPINA1, PDZK1IP1, SNCA, LCN2, HNMT, HERC5, SIRPA, AQP1, IL6ST, OAS3, PLK2, NT5E, BTG1, HLA-B, ARMCX3, PKD1P1, GOLGA8A, VNN1, GSN, TNFAIP3, SLC2A10, AKAP9,
ADCY9, HTATIP2, SP100, MIR22HG, LRRC8D, SP110, UCHL1, TSC22D3, CLU, HIPK1, SPATS2L, ANXA5, JUNB, TDRD7, STAT1, ARHGEF18, UGDH, DDX3X, WIPI1, HMOX1, GRAMD2B, FBXL12, CD93, PCSK5, TNIP1,
DEFB1, PNMA1, MGP, DNAJB9, TIPARP, NBPF10, P2RX4, ELOVL5, VCL, PLOD2, MYH10, CES1, ANO1, LAMC2, TXNIP, LARP6, DACT1, RETREG2, CXCL10, DDX60, MAN1C1, AKAP8L, FAXDC2, MINK1, AGT,
TICAM1, PPP1R15A, SLC18A1, FAM222B, MAN2A1, DEPP1, NPIPA1, CX3CR1, GRN, TMEM140, COL15A1, SHFL, LIPG, HBP1, MAFB, PIM1, TNFSF10, MGLL, S100A10, TLE4, AHCYL1, MYOF, PTGIS, BIK, DCN,
RUNX1, RIN2, BRD4, ATP9A, LGALS3BP, DDIT3, ZFP36L2, KCTD12, CTSA, TAP1, GCNT3, IFRD1, SLC46A3, TNFRSF21, FOSB, MX2, HMBOX1, ANK2, TUBB2A, SFRP1, IFITM1, SLC2A6, NID1, RIPK2, DNAJC6

Decreased expression (250):
BIRC5, MAD2L1, CCNA2, POLE2, DLGAP5, RPS4Y1, CCNB2, SPC25, KIF20A, OIP5, PBK, EIF1AY, UBE2C, GINS1, SPINK5, HMMR, NUSAP1, GINS2, CDCA3, ITGAE, TMEM158, S100A2, MAP7, TMEM14B, TOP2A,
GGH, CDK1, CENPU, CDKN3, STMN1, KDM5D, PCNA, MCM5, RAD51AP1, RPA3, SKIC8, CSTA, SUMO3, FBXO11, PARPBP, COPS7A, RNASEH2A, RANBP1, FBXO5, TSPAN13, NDUFB6, PLK1, SNRPB, ITGB3BP, STEAP1,
KRT13, NEK2, KIF11, LIG1, CHEK2, CPA3, ASF1B, LBR, NEIL3, CEP55, PRIM1, DEPDC1, FABP5, KIF15, NDC80, RBM3, TK1, DMAC2L, KRT15, PRKD3, HPGD, VRK1, BCHE, DEK, NUDT1,
PRC1, CKS2, RFC3, MCM10, DCK, BUB1, KIF23, ECT2, PXMP2, LYZ, PPA2, POLE3, CD320, E2F8, CD9, CDC7, HMGB1, SUV39H1, COMMD8, ASPM, DTYMK, TNFSF13B, PSPH, LSM4, CDC6,
DSCC1, FOXM1, KIF4A, KIF18A, KIF18B, CYB5A, FASN, LSM2, RLIG1, TMEM106C, APMAP, VBP1, RRM2, TRIP13, RACGAP1, RFC5, NUP37, COA1, CYTL1, PCSK1, TTK, PAICS, DDX3Y, ACP3, ANP32A,
ENPP2, SHCBP1, HMGB2, HBB, FABP6, NPY, S100A8, TACC3, YEATS4, CENPM, PIMREG, LMNB1, HPF1, RCN2, TAF9B, ELOVL6, GTSE1, USP1, SMC4, AUTS2, SIVA1, CENPA, TXNDC9, MCM2, CENPE,
CKS1B, TMPO, AURKB, UNG, DCXR, PAX5, ODC1, NCAPG, TMA16, SRD5A1, COQ2, IDI1, GMDS, DSG1, UGT2B17, FEN1, ALG6, KRT20, CDC25C, GLB1, NME1, MSH2, SMC2, ALG5, TIPIN,
MRPL39, TMEM14A, PAK1IP1, CCNE2, PDSS1, MREG, CENPF, MNS1, COL3A1, FGGY, H2AZ1, DBF4, PCLAF, IMPA2, SKP2, APOBEC3B, DHFR, HSPA14, SDHAF3, EZH2, NCAPD3, SLC37A4, CST7, LORICRIN, DLEU1,
COL1A2, HMGB3, MCM6, NME4, QDPR, NVL, CDC45, KRT10, CENPX, GEMIN2, RPS5, NELL2, GSTA4, TRMT5, TYRP1, UAP1, VPREB3, SFPQ, TBC1D16, PRPF4, CENPN, CETN2, YME1L1, FANCG, GTF2A2,
RFC2, AURKA, MYBL1, ADISSP, MAGOHB, COL6A2, SNRPG, BCAT2, AIMP1, SORD, CKAP2, HOXB7, ADI1, HADHA, SSX2IP, PHB2, ATAD2, RBX1, LSM6, LUM, PTTG1, FKBP3, COMMD10, SNRPD3, TNC

Gene set: XPO1
exportin 1. This cell-cycle-regulated gene encodes a protein that mediates leucine-rich nuclear export signal (NES)-dependent protein transport. The protein specifically inhibits the nuclear export of Rev and U snRNAs. It is involved in the control of several cellular processes by controlling the localization of cyclin B, MPAK, and MAPKAP kinase 2. This protein also regulates NFAT and AP-1. [provided by RefSeq, Jan 2015] (NCBI Entrez Gene Database, 7514)
Link: https://ncbi.nlm.nih.gov/gene/7514
